# Shared Pparα Adipocyte Thermogenic GSE144490 2

Organism: Mus musculus
Source: Enrichr library RNAseq Automatic GEO Signatures Mouse
Set type: genes differentially expressed between conditions of a GEO RNA-seq study

Up-regulated or higher (250):
1700056E22Rik, 1810010H24Rik, 2810408A11Rik, 4931414P19Rik, A930018P22Rik, Aacs, Acot1, Acsl5, Adamts4, Adcy10, Anapc7, Angptl4, Ano10, Ap1m1, Ap5s1, Arhgef19, Aspg, Atg101, Atp1a2, Aven, Avpr1a, Bahcc1, BC106179, Bcl2l11, Bhlhe40,
Bin3, Bmp8b, Bscl2, Bsg, Cars2, Ccdc125, Ccdc18, Ccdc92b, Cd1d2, Cdc14b, Cdk2ap2, Cep72, Chchd5, Chid1, Chst12, Cib2, Cirbp, Cirsr, Clec11a, Cpa3, Cpt1a, Ctsz, Cxcl14, Cyp26b1, Cyp2u1,
Derl1, Dhrs3, Dixdc1, Dnajb3, Dnttip1, Dpep1, Dpp3, Dtnbp1, Dusp4, Eef2k, Eefsec, Egln1, Ehhadh, Elovl3, Elp6, Erbb3, Etaa1, Ezh2, Fah, Fam131c, Fam13c, Fam53b, Faxc, Fbln1, Fbp2,
Fbxo6, Ffar2, Fgfbp3, Fhdc1, Fndc8, Ftl1, Gadd45a, Garnl3, Gas1, Gchfr, GM9747, Gm9920, Gmpr, Gprc5c, Gprin3, Grip1, H13, H2-Q10, Hacd2, Haus4, Hebp2, Hemk1, Hmga1, Hmga1b, Hoxa3,
Hpdl, Hs1bp3, Htra3, Id4, Imp3, Igfals, Impa2, Inmt, Irf4, Irs2, Isoc2b, Itpk1, Kank1, Kbtbd13, Kcnc3, Kcnk5, Klf10, Klhl22, Ldlrap1, Lhx8, Loxl1, Lrrc61, Lrrc8b, Ltc4s, Maff,
Mageh1, Malt1, Map2k5, Mapre3, Meak7, Mlycd, Mpg, Mrnip, Mtarc1, Mterf4, Myh14, Myrip, Neil2, Net1, Nfia, Ngfr, Nhej1, Nipsnap1, Nop53, Nradd, Nub1, Nudt1, Nudt4, Palmd, Pard6a,
Parp16, Pate13, Pbld2, Pdcd2l, Pex16, Pgap6, Phospho1, Phyhd1, Pik3ip1, Pim1, Pla2g2e, Pla2g7, Plin2, Pmf1, Ppcs, Ppfibp2, Prlr, Ptdss2, Ptger4, Pwwp2b, Rab11fip1, Rab37, Rad51d, Rasa3, Rasl2-9,
Rassf9, Rgma, Rgs3, Rhobtb2, Rhpn2, Ribc1, Rin2, Rnf122, Rom1, Rps4l, Rundc3a, Samd14, Sema4b, Serpina12, Sgk2, Sgo2a, Sik1, Slc22a21, Slc25a28, Slc25a34, Slc27a1, Slc27a2, Slc35b2, Slc35h1, Slc37a1,
Nat2, Slc43a1, Slc45a4, Slc60a2-ps2, Slc60a2a, Slc66a2, Slc8b1, Slco4a1, Smc5, Snap47, Snapc2, Spaca1, St6galnac2, St6galnac5, Stambp, Stxbp2, Syne3, Syp, Tab1, Tbc1d17, Tcn2, Tcp11l2, Tescl, Tex264, Tfap4,
Tgfbr3l, Thoc6, Tjp3, Tmbim6, Tmco6, Tmem107, Tmem131l, Tmem140, Tmem268, Tmem53, Tor4a, Trib3, Tspan15, Ucp1, Vil1, Wipf3, Xkrx, Zbtb8a, Zc3h6, Zdhhc12, Zfp395, Zfp524, Zfp703, Zfp787, Zfp81

Down-regulated or lower (250):
Pon1, Picalm, Smg7, Uhrf1, BC029214, Spag9, Sack1a, Morc3, Dusp16, Foxo1, Wee1, Ddi2, Tcerg1, Gck, Atxn7, Hipk1, Clic4, Otud4, Kat6a, Prr14l, Abi3bp, Ctla2b, Hsph1, Fam120b, 3110001I22RIK,
C4b, Lins1, Zfp568, Zfp180, Hinfp, P4ha1, Setd5, Phf8, Bicd2, Fem1b, Gigyf2, Cep97, Hycc1, Zfp12, Atl2, Rock2, Slc10a6, Per1, Nt5dc3, Kif20a, Map7d3, Mafb, Ccar1, Tagap1, Hivep2,
Gpm6b, Ticam1, Polr3h, BC034090, Hycc2, Usp31, Arid4b, Rbm27, Per2, Lpin2, Fbxo42, Nop58, Polr1a, Sesn2, Defb42, Rnf111, Serpina3c, Ripk4, Cdca4, Cd44, Wdr82, Mllt11, Ftsj3, Il18bp, Asb1,
Stx16, Susd6, Hspa8, Gngt2, Tubb2b, Lipg, Lep, Trps1, Ca14, Zfp672, Rc3h2, Zkscan5, Zfp968-ps, Gm15459, Ca3, Alkbh1, Camsap1, Ephb6, Ccdc137, Med20, Cbl, Lamb1, Ccdc117, Vat1l, Cd163,
Usp37, Heatr1, Zfp185, Kansl1, Tra2a, Trmt1l, Zfp638, Baz1a, Cfap69, Golga1, Tmc7, Fubp1, Mex3a, Apol6, Mbd1, Stambp-ps1, Fzd4, Plod2, Stip1, Chordc1, H4c14, Fads3, Adam17, Smcr8, Slc16a7,
Ankrd17, Thbs1, Cep350, Eme2, Trim80, Acer2, Wdr47, Nupr1, Angptl1, Nfil3, Dio2, Max, Btaf1, Ms4a6b, Urb2, Rbm15, Cpsf6, Rrp8, Bdp1, Dnaja1, Dop1a, Sla, Slc38a2, Otof, Adamtsl3,
Fkbp14, Nnmt, Dusp11, Ino80d, Zfp592, Zkscan3, LTO1, Kri1, Atxn7l3, Chd9, Btbd7, Gm7468, Dusp10, Dlc1, Cdk12, Phlpp2, Vcl, Marveld1, Ddit3, Ankrd52, Mat2a, Atf4, Cyp2b10, Zfp948, Zzz3,
Map2k6, Luzp1, Dync1li2, Setdb1, Cenpw, Nav3, Kmt2e, Tsc22d3, Phrf1, Hif3a, Gpr152, Lrtm1, Pprc1, Plin4, Dnajb1, Fam107a, Naa16, Cflar, Lancl3, Pierce1, Hmgcr, Rev1, Ttll4, Baz2a, Rbm14,
Baz1b, Dcun1d3, Nkain1, Hspa12a, Rhbdl1, Gm14391, Fkbp5, Sgms1, Mapk1ip1l, Kdm3a, Zbtb21, Pop1, Isg20l2, Nup153, Mettl28, Nr4a3, P4ha2, Mpdz, Rgcc, Cog3, Ppp4r3a, Lctl, Sdad1, Rev3l, N4bp1,
Klhl18, Brd1, Noct, Fam222b, Cyp2e1, Rexo4, Npm2, Ahctf1, Ciart, Plxna2, C9orf72, Ppp1r3c, Trp53bp2, Gfra4, Cxcl11, Trim32, Ptgds, Bcl9l, Itpkc, Ntrk3, Sec14l1, Tle3, Apex2, Yrdc, Txlng

Study: GSE144490
